# CALR_KO_GDS3680_149_mouse_embryonic stem cells

Organism: Mus musculus (genes given as human orthologs)
Source: Harmonizome dataset GEO Signatures of Differentially Expressed Genes for Gene Perturbations
Set type: gene perturbation
Association: gene-gene associations by differential expression of gene A following perturbation of gene B
Measurement: gene expression by microarray

Increased expression (231):
ACTRT1, ADGRF4, ALLC, AMOTL2, ANKRA2, ANXA9, ARSJ, ASB16, ASB17, AXDND1, BARHL2, BBOF1, BCL11B, BCL2L15, BICDL1, BTBD2, C1QTNF3, CA5A, CADPS, CALHM4, CALML5, CAPN13, CAPN9, CAVIN1, CCDC175,
CDH16, CDH22, CELF3, CERS3, CFAP65, CFH, CFHR1, CHAF1B, CNGA4, COA5, CPA4, CPA5, CPN2, CRADD, CREB3L4, CRIP3, CTF1, CTLA4, CTTNBP2NL, CYP2C18, CYP2R1, DACH2, DAO, DCDC2C, DENND5A,
DGKI, DKK4, DKKL1, DNAH12, DNAJC5, DYRK1A, EEF1AKMT2, EFHC2, EGFL6, ELL2, ERCC6, ESPN, EXOG, EYA1, FABP2, FASLG, FASTKD5, FBXO32, FREM1, FRMD5, FSTL3, FXR2, GABRB3, GDI2, GJB5,
GK, GLIPR1L2, GNL2, GNPAT, GOLT1B, GPR162, GPR35, GPR75, GSDMD, GTF2H2, H3C3, HAUS5, HNRNPUL2, HORMAD1, HORMAD2, HSPB3, HTR7, ID2, IL15, ISOC1, KCNJ10, KCNT2, KIAA1191, KIFBP, KLHL29,
KLK7, KRT81, KRT84, LEKR1, LHX1, LIPE, LOC100130301, LOC100505478, LOC101929327, LRFN4, LRRC40, LRRC42, LURAP1, MACC1, MAPDA, MAX, MCM4, MEIOB, MMADHC, MMP20, MRAP2, MRE11, MRS2, MSH4, MYL6B,
MYLK3, MYO16, NAGLU, NDUFC2, NDUFS6, NEURL1B, NID2, NKX2-1, NPR2, NRAS, NUDC, OFD1, OGFR, OLIG2, OMD, OSR2, PARD3B, PARP1, PCDH1, PCTP, PDZD9, PEBP4, PGBD5, PHF21B, PIH1D2,
PLA2G5, PNKP, PNMA1, PNPLA3, PPM1E, PRAM1, PRM3, PRPS1L1, PSD2, PSEN1, PSMD8, PSMG3, R3HDM4, RBPJL, RLF, RNF19B, RNF8, RP1L1, RP9, RPA3, RPN2, RPS9, RRAGC, SAG, SCG5,
SDHAF1, SEPTIN6, SERPINA10, SERPINA7, SHISA6, SIX1, SLC17A6, SLC25A41, SLC26A5, SLC39A13, SLC39A2, SLX4IP, SORCS2, SOWAHA, SPACA1, SPAM1, SRPX2, SSH3, STAM, STARD9, STRIP2, STX12, SYCE1L, SYT16, TAFA1,
TBC1D21, TBX2, TC2N, TECTA, TFDP1, TMEM176A, TMEM225, TMEM41A, TMPRSS11E, TNFRSF17, TNFSF10, TOMM20, TOX3, TPBG, TPST1, TRAIP, TTC23L, TUBGCP6, UHMK1, VAX1, VMP1, VPREB1, WDR27, WNT6, WRAP73,
XXYLT1, ZNF416, ZNF546, ZNF560, ZNF667, ZSWIM2

Decreased expression (238):
ACTR10 ADAM7 ADAMTS7 ADAMTSL4 ADCY4 ADGB ARHGAP1 ARRDC2 ASIC5 ASTN2 ATP5PB B3GAT2 BCL2L13 BMP2 BRF1 BTK C9 CA12 CALR CCDC159 CCDC57 CCR3 CCR8 CD19 CDCA4
CDH11 CDH23 CDHR2 CEACAM18 CFL2 CHGA CITED4 CLIC1 CMC1 COL1A1 COL24A1 CORO6 CR1L CTXN3 CXCL6 CYFIP2 CYP17A1 DDI1 DDX5 DEFB119 DYDC1 EGFL7 EGFLAM EIF4E2 ELFN2
EML1 ENTPD4 EPB41L4B ETAA1 EXOC3L4 EXTL2 FAM107B FAM167A FANCD2OS FGF18 FNDC9 G6PC1 GALC GBX1 GEM GFOD1 GJB1 GLYR1 GOLGA3 GPATCH2L GPM6A GPR150 GPR151 GPR17 GPR22
GPR6 GRAMD1B HAPLN1 HBE1 HBG2 HES7 HOXA2 HOXD11 HPS6 HRH4 HSF1 HSPE1 ICAM4 IGFBP1 IL13 IL18BP IL5 ILKAP IMPA1 INSRR IRAG1 ITGA9 KCNH5 KCNS1 KLHL4
KLHL40 KLHL6 KLKB1 KPTN KRT14 KRT19 LCA5L LGI1 LMAN1L LMO2 LOC102723899 LRATD1 LRIT1 LRIT2 LRRC69 LSM11 LTA MAP7 MATCAP2 MED30 MEX3A MFAP1 MGA MIF4GD MMP12
MOB3C MOG MRFAP1 MRPS5 MS4A13 MTAP MYOZ3 NAA25 NDOR1 NDUFA12 NDUFB6 NEUROD4 NKAPL NLRP10 NNAT NOAZFP NODAL NOSTRIN NR2F1 NRP1 NTS OC90 ODF4 OLFML1 OR52N4
OR5D16 OS9 OXGR1 PABPC5 PAX8 PCDHB5 PCP4 PGPEP1 PHYHIPL PIK3C2G PIP5K1C PLIN4 PLPP4 PLPPR5 POU4F3 PPP1R8 PREX2 PRKG1 PRRC2B PRSS54 PTH1R PTX4 RBSN RIIAD1 RING1
RNF222 RTL6 RTL8C RXRG SCAF8 SCP2D1 SDHC SDR16C5 SEMA4A SEPHS2 SEPTIN2 SF3B2 SIX6 SLC10A2 SLC18A3 SLC35H1 SLC46A3 SLC4A3 SLC7A11 SLFN12L SNTB2 SP5 STX19 TBCCD1 TBXT
TEX101 TGFBI THSD7A TMED3 TMEM138 TMEM203 TMEM270 TNFRSF8 TREM1 TSLP TSPAN33 TSSK2 TTC29 TUBB2A TUBGCP3 UACA UBE2L6 UNC5B UPB1 UPK1A UPK1B USP49 UVRAG VIM VSTM2A
WNT3 WNT7B WNT8A WWOX ZBTB1 ZEB2 ZFHX4 ZMYM3 ZNF280C ZNF394 ZNF536 ZNF771 ZSWIM4

Study: GDS3680
Link: http://www.ncbi.nlm.nih.gov/geo/query/acc.cgi?acc=GDS3680
